AC-00-KV26_0.01uM
Homo sapiens, Harmonizome dataset NIBR DRUG-seq U2OS MoA Box Gene Expression Profiles

Dose=0.01uM, N,N,N-trimethylglycinium (Novartis, 248)

Link: https://pubchem.ncbi.nlm.nih.gov/compound/248
Set type: drug perturbation
Association: gene-drug perturbation associations by differential expression of gene following drug perturbation
Measurement: gene expression by RNA-seq

Increased expression (2):
- RPL28 (ribosomal protein L28)
- GSTP1 (glutathione S-transferase pi 1)
